# SFXN1

Organism: Homo sapiens
Source: Harmonizome dataset LINCS L1000 CMAP CRISPR Knockout Consensus Signatures
Set type: gene perturbation
Association: gene-gene associations by differential expression of gene A following perturbation of gene B
Measurement: gene expression by L1000 assay

sideroflexin 1.  (NCBI Entrez Gene Database, 94081)

Increased expression (250):
CHEK2, SLC25A1, AKR1B10, TM9SF3, PROM1, PGAM1, SLC4A4, AMDHD2, ANPEP, PPP1R3C, CLTB, FABP7, VNN1, DMD, ITGB4, ADAM28, PLA2G2A, MBD1, KCNJ16, ADAMTS5, POSTN, PITX1, KRT16, L1CAM, IGF2BP3,
APOL1, LGALS4, PFKP, AKT1, KRT19, MBOAT7, NHERF1, SNCA, FAM3C, MYBL2, ANXA10, SERPINB3, FGFR3, FCGBP, PERP, SREBF1, DSP, CASP2, CYP3A5, GSTA1, PRKD3, AURKB, DAB2, CFH, POLG2,
GGA1, ADA, HOXB7, IGSF3, HSD17B2, COQ8A, TTC38, NDRG1, AK4, PKM, BLNK, KRT6A, IFRD2, RNF128, RAB29, MXRA7, EHBP1, DUSP2, EPS8L2, PRR5, RBPMS, PSCA, MCM5, GNG12, DCXR,
IMPA2, PLTP, PLOD2, C3, HAMP, S100A7, NRCAM, ARHGAP32, PLEKHA5, GKN1, PPFIBP2, MICALL2, ABCB1, GPI, PIM1, NT5DC2, C1S, MTG1, FUT9, ANGPTL4, ACSL4, TRPM4, TAGLN2, P4HB, SYNM,
PLK1, SLC7A5, UGT2A3, CRYBG1, CALR, MEIS2, LUM, CXCL12, AHI1, MAB21L2, JUP, HLA-B, ADGRG1, ENPP2, PCK1, CYP26B1, BHMT, PRF1, BIRC5, PRODH, DMPK, EVL, TENM1, MMRN1, PAX6,
SPINK1, HSP90AA1, RANGAP1, SFRP1, LAD1, BICC1, ALDOA, GSDMB, FASN, SPOCK1, GRAMD4, ZEB2, NF2, CA9, COL6A2, RUVBL2, SCRG1, PAK4, LIG1, A2M, MUC5AC, SNRNP70, XPO7, HMG20B, SERPINB4,
PPP1R13L, FARP1, LOX, SDC4, AKAP7, TFF2, SLC39A14, CIAO3, SST, DGCR8, GZMH, PLCB1, GFAP, TMBIM6, PLPP3, SCARB1, COL15A1, GPC1, EFEMP1, SLC3A1, ABCA6, KRT13, ASF1B, UBE2S, COL3A1,
TWF1, HACL2, MST1, BCL3, SLC7A1, TPI1, ALDH3B2, GLYAT, SPON2, CEP55, IFI16, ACTN4, DDX11, C1RL, NBEAL2, MXRA5, SORBS1, P2RY14, ECHS1, MCRS1, GLDC, MUC5B, IKBKE, FOXM1, SULT2A1,
FANCG, TYMP, YBX3, GMDS, ACSF2, AHNAK2, RFNG, ABCC3, KIF11, GAS2L1, ANGPT1, PPP2R2B, SLC17A9, FPGS, TMEM176A, SMARCB1, LASP1, IL17RB, SLC6A8, MAP3K7CL, AKR1A1, TM4SF4, KRT7, LAMB1, FHIP2B,
PAFAH1B3, CTNND2, TPM2, STK39, KRT14, PLXNA1, MPHOSPH9, FAHD2A, SLC2A1, IGFBP5, ATP13A3, PDGFRA, IER2, ASPM, CYB561, PTCH1, PDZK1, GRWD1, NR1H4, FLOT1, GTSE1, NES, TOP2A, CSK, GBA3

Decreased expression (250):
USP7, CYP4B1, CEACAM6, RNASE1, S100A12, TSPYL5, ISG15, SLC39A8, S100P, IFI44L, MX1, ANXA3, CPA3, IFIT1, SLPI, ALCAM, C5AR1, GAPDH, SFTPD, CRK, MICAL2, IFITM1, LEF1, CLIC5, MNDA,
ARID4A, S100A9, OAS3, RSAD2, LSM5, DEFA4, CD52, CD55, ADIRF, CLC, IFI6, MS4A3, LAMP3, ADGRF5, GUSBP3, ALOX5, RAPGEF5, CNN3, FGF13, GIMAP6, BCL2A1, CELF2, NCF2, ESR1, TREM1,
CLDN3, DNMT3A, SFRP4, IFI27, EDNRA, EMP2, CEACAM8, SELL, IFIT3, MS4A4A, RNF144A, MCOLN1, FCGR2A, ELOB, FAM171A1, APOC1, G0S2, CTTN, WT1, NUP58, ITGAM, MMP8, HOPX, HBB, RPL26L1,
ARMCX1, MMP9, SGCB, SCGB2A1, SYT1, CDH11, ARHGAP29, CAMP, CDH3, LXN, IL7R, AIF1, RGCC, RSL1D1, AQP9, RPS27L, ARG1, CDC42EP3, MIR22HG, HERC6, CACNA2D2, CPB1, NDNF, CYP2B6, FPR1,
GAB2, LCN2, CLGN, YAP1, IFI44, CST1, MDK, CCND2, SCG5, PAK1, ATG3, BPI, MYH10, CYTIP, BEX4, RAPGEF2, TIMM8B, ENC1, ALOX15B, THBS1, ETS2, GDF15, NEFH, GDE1, MID1,
FCN1, LAMP5, UQCRH, CTSG, HPSE, KDM5A, BASP1, SERINC5, BIRC2, GMFG, COL10A1, NUPR1, C3AR1, CHIT1, EIF1B, THBD, PELO, MLF1, ECHDC3, PELI1, PDGFC, NOP10, S100A8, BEX3, FCGR3B,
ELANE, SFTPB, CEACAM5, CTSH, TBL1X, CKS2, SFTPA2, CD200, TYROBP, RIGI, ZNF652, MYB, PRG2, GM2A, SERPINA1, APIP, EMP3, POMZP3, PHF20L1, OAS1, EMC3, SLC19A2, CNIH4, OAS2, NDUFAB1,
EXPH5, SFTPC, CDC42, MED28, RIT1, CSTA, FILIP1L, ARL4A, IL6ST, KYAT3, SGMS1, JAM3, SEC62, CYP1B1, AREG, COX7B, ANOS1, SEC11A, BTG1, PDPK1, CDS2, CREBBP, CRISP3, MTF2, GPX7,
TARP, OLR1, CCL18, HSPA1A, H2BC5, ACOT13, NDUFS4, CHST15, ZBTB16, LY96, ZNF91, RBBP8, EPCAM, NPC2, NAV3, ANXA6, ZNF721, SCGB1A1, GREB1, DYSF, WASHC3, FOXO1, ZSCAN31, CDS1, PPARG,
MARCO, HERC5, WFDC2, GTF2H2B, IFT57, F2RL1, RCHY1, ATP8B1, DACH1, NSG1, DHCR7, RETN, SQLE, MYO6, CITED2, KIF3A, GGH, TSPAN5, RAB9A, OPN3, TPSAB1, SUCO, CUX1, TMEM87A, CDC42SE1

Link: https://ncbi.nlm.nih.gov/gene/94081
